# Cobimetinib_A-427

Organism: Homo sapiens
Source: Harmonizome dataset Tahoe Therapeutics Tahoe 100M Perturbation Atlas
Set type: drug perturbation
Association: gene-drug perturbation associations by differential expression of gene following drug perturbation
Measurement: gene expression by RNA-seq

Cobimetinib perturbation in A-427 cell line (Tahoe Therapeutics)

Increased expression (100):
ERBB4, TENM3, RPS12, CRISPLD1, HSP90AB1, HSPB1, GAPDH, EPHA6, CNRIP1, MGAT4C, NLGN1, SYT1, RPS8, P4HA1, RPS3, RPS2, FSTL5, ANXA1, CPOX, ANKRD12, MED13L, RPS6, EIF1, NRXN3, RPL37A,
RPS19, EPHA5, ZNF292, CCSER1, TOP2A, PABPC1, SNCA, EEF2, PRR16, DSCAM, ARID1B, ROBO1, RAB6A, FTL, HERC4, ERC1, SET, LPP, TPI1, RPL23, RPL26, SMYD3, PTMS, SPTBN1, EGLN1,
CDK6, DST, CXADR, RPL35A, STAT3, ENO1, PDIA6, FNDC3B, YEATS2, LRRTM4, RPS29, RPL36, MLLT10, PDGFC, HSP90AA1, CISD1, KLHL24, NAP1L1, OXR1, PREPL, SQSTM1, RPS27, TANC2, KMT2E, MPG,
NUCKS1, PIK3CA, LRBA, WNK1, NBEAL1, RPS17, WSB1, HDAC9, RPL34, ARL6IP1, RPL9, ARRDC3, GNAS, PRKCI, ZMYM2, NEGR1, CDK19, ARHGAP12, RPL12, TBC1D5, RBPJ, ANKS1B, NFE2L1, TMTC2, COL5A2

Decreased expression (100):
VIM, AREG, PCDH7, DCBLD2, SERPINB2, ITGB1, MMP12, BIRC3, CUBN, HMGA2, EGR1, NHSL1, TMEM41B, CCN2, ASPH, MYL12B, YAP1, SMURF2, PDE4D, CCND1, CELF2, HNRNPA2B1, RAB7A, YBX3, MARCHF4,
MTAP, UAP1, PHLDA1, MYL12A, RRM2, STARD4, NFAT5, DDX5, ZSWIM6, TM4SF1, IPO7, SPRED2, TMSB10, CDK17, ATP11A, TFPI, PITPNC1, SLC38A1, EDARADD, ZNF804A, BCHE, CMSS1, ERRFI1, PTMA, NR5A2,
ETV5, OLR1, TUBA1B, NDUFV2, ITGA2, PRIM2, YBX1, CARD16, MSRB3, SPATS2, NAV3, SRGAP1, DUSP6, YWHAB, PPP6R3, EDN1, MARCHF6, NOLC1, NABP1, TMEM131, GNB1, NOP58, POLR2A, CCT4, SCD,
TEAD1, RALY, JMJD1C, EIF2S3, PRKDC, SEPTIN10, CCT6A, SMCHD1, LOC102724023, STK4, STAU1, HMGA1, THSD4, GCG, TPT1, CMIP, RPL38, LRPPRC, POLA1, RPL6, HMGB1, EIF4G1, ADIPOR2, ROBO2, CRIM1
